ANKRD54
Homo sapiens, CM4AI KOLF21J CRISPRi Gene Perturbation Atlas, Harmonizome

Up-regulated genes (273):
HBG2, GJA9, ACR, PHC2, SLC9B1, SEMA5A, SNTA1, FAM240A, C16orf78, BMPR1B, EXOC3L1, GJB5, METTL13, MORN5, TACR2, KLHL1, STRIT1, LYPD5, PNPLA2, TEX11, GPR83, C1QTNF7, ERVV-2, TMEM31, CSAG3,
CFHR5, HTR6, STMND1, BATF2, GEMIN2, NTN5, IHO1, NFE2, ADAM12, CCN3, CD70, GALR2, TBX10, BASP1, ST6GALNAC1, CD200R1, CCNP, TMEM238L, OR9Q1, IGHMBP2, ZNF575, WFDC1, RRN3, PLPP4, KCNK13,
OAZ3, SP100, CAPN11, ADH1B, PPP1R18, CORIN, CLOCK, ECM1, GBA3, MYO16, FGF4, ANKRD10, TPPP3, SPATA31G1, PCDHGA9, ST6GALNAC2, BAG4, FSCN3, REN, PWWP3B, FBXL2, COL4A2, CLIC2, CNGB1, TMEM233,
GPR107, RAD9B, CXCR4, PDCD1LG2, TMEM86A, GABRA1, RICTOR, MCCC1, OR56A4, OR4D1, TBCC, GOLGA6A, MAGED4, HTRA4, CDK2, PRMT5, TRPM2, PLET1, SMIM22, H3C13, CCNQ, CFAP43, LURAP1L, BCAS1, DEFB124,
GPR26, P2RY8, OVOL3, TRIM17, FBXO42, UCP3, SPAM1, PGLYRP2, PCDHAC2, OR6J1, RSPH3, PCMTD2, CARD14, PTGER4, KCND2, APLN, ABHD1, DGAT2L6, GPR149, CNTNAP4, B4GALT6, CYP2C8, TMPRSS12, EML1, OLFML1,
ARL14EPL, CEP20, EBP, ARMC3, MYH7B, TEX26, ADAMTSL2, ENKUR, XRN1, RP1, HNF1B, RDH16, CYP3A43, RBM4, PROB1, PCDHGB3, MST1R, WBP2NL, NPIPA9, OR1C1, HMX1, TUBA4B, MT1M, FAM151A, LRRC32,
CRYBA4, SMIM36, GMFG, LY6G5C, CDNF, GARIN6, GOLGA6L4, PTH2, KCNJ2, NT5E, CFAP52, PPP1R3G, SLC25A10, MAP3K5, TRMT1, LTF, CSF1R, SFXN3, CLEC4G, CHADL, CAMK2A, NYX, GNG8, NHLRC4, MUC19,
LY6S, SPMIP11, ARSA, RASSF10, LGMN, EPO, NPM2, DHRS2, ZFHX3, ADH6, TSNAXIP1, CRHR1, CD52, RHBG, DMBX1, ASB2, CFAP61, OR10A2, NXNL1, BMP4, GLIPR1L2, SPDYE6, LRRC14B, ATP1B3, B3GNT8,
OTOF, SPHK1, ZNF554, CLDN34, KRT222, LAMP5, ATP6V0A2, KATNIP, CCR3, SFTPB, BNC1, LGI1, LPO, ZNF485, TJP1, CMKLR1, IFRD2, ITGAL, SPI1, SNX3, CD7, CYP2B6, GPR35, SNU13, CXCL2,
MOBP, TRPV5, C8orf48, SEL1L, IMPDH1, SYCE1L, SYTL4, MARCOL, PI15, RDX, PCDHAC1, CELA2B, SLC6A20, GNA15, TUBA3D, EFCAB7, DPY19L1, FAM167A, CD38, NOG, IBSP, CD274, GDF5, NEK7, MTMR11,
DUOX2, TDRD9, C19orf84, DUSP29, RAD51AP2, SLC25A45, LCN15, RIPK3, RAB23, MC5R, GSTT2B, LMF2, PRB1, SEMA3B, MS4A15, PUS7L, CBR3, PLA2G10, HES7, OTOP2, MYL4, PAPOLB, CD14
